Organism: Mus musculus
Source: Enrichr library HDSigDB Mouse 2021
Set type: gene signatures collected for Huntington's disease research
Resource: https://www.hdinhd.org/

Genes (1399):
A1cf, A2m, A4galt, Abca1, Abca4, Abcb9, Abcc4, Abcc6, Abcg2, Abhd16a, Abhd4, Abi2, Acadl, Ace2, Acin1, Ackr3, Acly, Acot4, Acox2, Acox3, Acp2, Acsl5, Acss2, Acta2, Adam19,
Adamts18, Adamts19, Adamts9, Adcy6, Adgre5, Adgrg1, Adgrg7, Adgrl1, Adhfe1, Adpgk, Adprhl1, Adtrp, Afap1l2, Afm, Afp, Aga, Agap3, Ago4, Agpat4, Agps, Agrn, Ahnak, Ahsg, Aipl1, Ak2,
Akap8, Akr1b7, Akr1d1, Akt1, Aktip, Alb, Alcam, Aldh1a7, Aldh3b1, Aldh3b2, Alg8, Alox12, Alpk2, Alx1, Amdhd1, Amer1, Amer2, Amfr, Amhr2, Amot, Angptl2, Ankrd13a, Ankrd6, Ano1, Ano2,
Ano8, Ano9, Anpep, Antxr2, Anxa1, Anxa2, Anxa7, Anxa8, Anxa9, Aox1, Ap1g2, Ap3b1, Apbb3, Apex1, Aph1a, Aplp2, Apoa1, Apoa2, Apoa4, Apob, Apoc1, Apoc2l, Apoc3, Apoe, Apom,
App, Appl2, Arhgap1, Arhgap23, Arhgap24, Arhgap28, Arhgap32, Arhgdib, Arhgef11, Arhgef3, Arid3a, Arid5b, Arl2bp, Arl6ip1, Armcx3, Arnt2, Asgr2, Asic2, Asnsd1, Asxl1, Atg16l1, Atg9a, Atg9b, Atp12a, Atp13a2,
Atp1a1, Atp2a2, Atp2b4, Atp2c1, Atp2c2, Atp6v0a2, Atp6v0a4, Atp6v1b1, Atp7b, Atp9a, Atrn, Atxn2l, Atxn7l3, Azin1, B3galt5, B3glct, Bag5, Basp1, Bbs1, Bbs2, Bcap29, Bcdin3d, Bcl2l1, Bdnf, Bend3,
Bend4, Bhlhe40, Bid, Bin1, Bmf, Bmp1, Bmp2, Bmp2k, Bnc1, Bnip2, Bnipl, Boc, Bpnt2, Brcc3, Brinp1, Brpf1, Bsg, Bst1, Btbd17, Btbd3, Btbd6, Btf3, Btg2, C1qtnf1, C1qtnf6,
Cabin1, Cabp7, Cacna1e, Cacna2d2, Cacna2d4, Cacnb3, Cacng7, Cadm1, Cald1, Calm1, Camk2n1, Cant1, Canx, Capn13, Caprin2, Card10, Cavin3, Cblb, Cbln1, Cc2d2a, Ccdc120, Ccdc6, Ccdc71, Ccdc81, Ccdc92,
Ccdc97, Cckbr, Ccn3, Ccr7, Cd276, Cd2bp2, Cd44, Cdc25b, Cdc42bpb, Cdc42ep3, Cdc42ep4, Cdcp1, Cdh1, Cdh11, Cdh17, Cdh18, Cdh4, Cdh6, Cdk5rap3, Cdkn1c, Cdkn2b, Cdrt4, Cds2, Cdx2, Ceacam2,
Cebpa, Cemip2, Cep162, Cep164, Cer1, Cers6, Cetn2, Cftr, Cgn, Ch25h, Champ1, Chd4, Chd7, Chd9, Chfr, Chic2, Chn2, Chrna9, Chst10, Chst15, Ckap4, Clcf1, Cldn1, Cldn10, Cldn18,
Cldn6, Cldn9, Clk1, Cln3, Clptm1, Clstn1, Clstn3, Cmtm3, Cmtm6, Cnksr3, Cnmd, Cnot1, Cnot12, Cnppd1, Cntnap2, Cntnap3, Cntrl, Cntrob, Col18a1, Col2a1, Col3a1, Col4a3, Col4a5, Col4a6, Col5a2,
Col6a1, Col6a2, Col6a3, Col7a1, Col9a2, Colec12, Colgalt1, Commd8, Copa, Copb2, Copg2, Cpeb1, Cpeb2, Cpn1, Cpn2, Cpq, Cpxm2, Cpz, Crb3, Creb3l2, Creb3l3, Crh, Crkl, Crmp1, Crppa,
Crtc1, Cryab, Cryba1, Csf1r, Csf2ra, Csl, Csnk1d, Csnk2a2, Cspg5, Cspp1, Csrp1, Cst3, Cstf3, Ctsb, Ctsd, Ctse, Ctsz, Cttnbp2, Cul4a, Cx3cl1, Cxcr4, Cxxc5, Cyb5b, Cyb5d1, Cyp1b1,
Cyp26a1, Cyp2s1, Daam1, Dab2, Dach1, Dact1, Dact2, Dag1, Dcaf15, Dcn, Dctn5, Ddc, Ddhd2, Ddi2, Ddit4l, Ddr1, Ddx1, Ddx17, Ddx23, Ddx39b, Ddx42, Ddx56, Def8, Defa31, Dele1,
Dera, Derl1, Dgcr2, Dgcr8, Dglucy, Dhdds, Dhrsx, Dhx16, Dhx32, Dhx40, Diaph1, Dio1, Dio2, Disp3, Dkk1, Dkk4, Dlg4, Dlgap4, Dlk1, Dlk2, Dll1, Dlx3, Dlx5, Dnaaf5, Dnajb9,
Dnajc22, Dok4, Dolk, Dolpp1, Dop1a, Dpep3, Dpp4, Dppa3, Dpy19l2, Dpys, Drc4, Drd4, Dsc2, Dsp, Dtna, Dusp10, Dusp5, Dusp8, Dvl3, Dync1i1, Dync1li2, Dynlt3, Ecd, Eea1, Efhd1,
Efna1, Efna5, Efnb1, Efnb2, Efs, Egflam, Egfr, Eif4b, Eif4g2, Elac1, Elmo1, Elmod1, Elp5, Emc7, Emid1, Eml1, Enc1, Enpep, Enpp2, Entpd6, Epas1, Epb41l3, Epb41l5, Epc1, Epcam,
Epha1, Epha4, Ephb1, Ephb3, Ephb4, Ephb6, Epm2aip1, Eppk1, Epsti1, Ergic3, Ermard, Erp27, Erp29, Errfi1, Ess2, Esyt1, Esyt2, Etnk2, Exoc7, Exosc10, Ext1, Eya1, Eya2, Ezh2, Ezr,
F10, F2rl1, F3, Fam151a, Fam171a1, Fam184a, Fam20a, Fam43a, Fam89a, Fastk, Fbln2, Fbn2, Fbxo10, Fbxo11, Fbxo28, Fbxo38, Fbxo46, Fbxo6, Fez1, Fez2, Fezf1, Fga, Fgb, Fgfr3, Fgg,
Fhod3, Fignl2, Filip1l, Fjx1, Flnb, Flrt2, Flrt3, Fmo1, Fmo5, Fn1, Fndc5, Folr1, Foxa1, Foxa2, Foxc1, Foxd1, Foxi2, Foxo3, Foxq1, Fras1, Frem1, Frzb, Fshr, Fst, Ftcd,
Furin, Fut2b, Fut4, Fxr2, Fyb2, Fzd2, Fzd4, Fzd5, Fzd8, G6pc3, Gaa, Gabrp, Gad1, Galc, Galnt10, Gas1, Gas6, Gask1b, Gata3, Gata5, Gatm, Gcgr, Gcnt1, Gdpd5, Gfra3,
Ggcx, Ggnbp2, Ghr, Gjb2, Glb1, Glce, Gli3, Glipr1l3, Glipr2, Glmp, Gna11, Gna12, Gnptg, Golga2, Golim4, Got2, Gpc3, Gpr137c, Gpr183, Gpr37, Gprc5c, Gpx2, Greb1l, Grhl3, Grina,
Grm4, Grm8, Grn, Gsn, Gsta13, Gstk1, Gstt1, Gtf3c1, Gucy1a1, Gusb, Habp2, Hacd1, Hacd2, Hand1, Hapln1, Hapln4, Has2, Hccs, Hdac6, Hdgf, Hectd1, Heg1, Helq, Herpud1, Hexb,
Hey1, Hivep1, Hkdc1, Hmga1, Hmgcs2, Hmx2, Hnf1b, Hnmt, Hoxa5, Hoxb2, Hoxb5, Hoxb8, Hpgd, Hps1, Hpx, Hs6st2, Hsd17b2, Hspa12a, Hspd1, Htra1, Hyou1, Ice2, Id2, Idnk, Ier3,
Ier5, Ifngr1, Iftap, Igdcc4, Igfbp2, Igfbp3, Igfbp4, Igfbp5, Igfbp6, Igfbp7, Igsf1, Igsf3, Ihh, Il13ra1, Il17d, Inava, Inppl1, Insig2, Ipo8, Irf9, Irx5, Isl1, Itfg1, Itfg2, Itgb4,
Itm2c, Itpka, Itprip, Jmjd4, Jun, Jund, Jup, Kank1, Kank4, Kansl3, Kcna5, Kcnf1, Kcnj13, Kcnj16, Kcnj2, Kcnj6, Kcnk12, Kcnk13, Kcnmb3, Kcnn2, Kcnt1, Kdelr3, Kel, Khdrbs1, Khdrbs3,
Kidins220, Kifap3, Klf2, Klf4, Klhdc8a, Klhl14, Klhl21, Klhl41, Klk6, Krabd3, Kri1, Krt19, Krt7, Krt8, Krt80, Kynu, L3hypdh, L3mbtl2, Lad1, Lama1, Lamp1, Lamp2, Lamp3, Lamp5, Lancl2,
Laptm4b, Lcmt2, Lcp1, Leap2, Lef1, Lgals3bp, Lgi1, Lhfpl4, Lhx2, Lhx8, Lig1, Lima1, Limch1, Lingo1, Lipa, Lipc, Lipg, Llgl1, Lmbrd2, Lmf2, Lmo1, Lmx1a, Lox, Loxl4, Lpar1,
Lpar5, Lratd2, Lrfn5, Lrig3, Lrp2, Lrpprc, Lrrc32, Lrrc3b, Lrrc75b, Lrrc8a, Lrrfip2, Lrrn1, Lrrn3, Lrrn4, Lrrtm1, Lum, Ly6e, Lypd6b, Lypla2, Lztr1, Maco1, Macroh2a1, Macroh2a2, Maf, Maged1,
Magi3, Maneal, Map3k4, Map6, Mapre3, Marchf4, Mark1, Mat2a, Maz, Mbd6, Mbnl2, Mbtps1, Mbtps2, Mcm5, Mcoln3, Mdk, Med12, Med28, Meis1, Meis2, Mep1a, Mepce, Mertk, Metrnl, Mfhas1,
Mgrn1, Mgst2, Mgst3, Micall1, Mindy1, Mllt6, Mmgt1, Mmp10, Mmp28, Mmp3, Mnt, Mocs3, Mogs, Mok, Moxd1, Mpzl1, Mpzl2, Mrap2, Mrgprf, Ms4a10, Msi1, Msx1, Msx2, Mtarc1, Mtcl1,
Mtmr3, Mttp, Muc1, Muc6, Mvb12b, Mxra8, Myadm, Myh9, Myl3, Myl4, Myo7a, Myof, Naalad2, Nab2, Nabp1, Nagpa, Nat8f6, Nav2, Nbl1, Nbn, Ncam1, Nceh1, Ncoa5, Ncoa6, Ncoa7,
Ncstn, Ndn, Ndnf, Ndufaf7, Nectin2, Nedd9, Nefm, Nek6, Nelfcd, Neu1, Nfe2l1, Nfib, Nfix, Nfkbia, Ngdn, Nipa2, Nlrp2, Nod1, Nog, Nos2, Nostrin, Notch2, Notch3, Npas4, Npc1,
Npffr2, Nphp3, Nphp4, Npl, Nppb, Nptn, Npy, Nqo1, Nr2f2, Nr3c1, Nrbp2, Nrg1, Nrip1, Nrp1, Nrp2, Nsmaf, Ntf3, Ntn1, Nuak2, Numa1, Nup85, Nxf1, Oaf, Olfml2a, Olr1,
Opcml, Optn, Osbpl5, Otof, Otx2, P3h2, P4ha2, P4hb, Pabpn1, Palld, Pam, Pamr1, Pappa, Pappa2, Paqr6, Parl, Parp9, Pax6, Pbxip1, Pcdh11x, Pcdh18, Pcdh19, Pcdh20, Pcdh7, Pcdh8,
Pck2, Pcm1, Pcnt, Pcnx3, Pcnx4, Pcsk7, Pde3b, Pde4b, Pdgfa, Pdgfra, Pdgfrb, Pdia5, Pdzk1, Pex11b, Pgap3, Pgk2, Pgm5, Phc2, Phf2, Phf20l1, Phlda1, Pi4k2b, Pi4kb, Picalm, Pign,
Pin4, Pitpnm1, Pitx1, Pitx2, Pkdcc, Pla2g12b, Pla2g2a, Plac8, Plat, Plau, Plbd2, Plcl2, Plcxd3, Pld2, Plec, Plekha7, Plekhb1, Plekhg2, Plg, Plpp1, Plxna1, Plxnb2, Pmel, Pmp22, Pnkd,
Pofut2, Pole, Polr2c, Polr3c, Polr3h, Pon2, Pou3f1, Pou4f1, Pparg, Ppfibp2, Ppp1r13l, Ppp1r1b, Ppp1r3b, Ppp2r2b, Ppp3r1, Ppt2, Prag1, Prdm1, Prickle2, Prkce, Prkch, Prkd1, Prnp, Prodh, Prom1,
Pros1, Proz, Prpf4b, Prph2, Prr5l, Prrc2a, Prrc2c, Prrx1, Prss12, Prune2, Prxl2a, Psma6, Psmc6, Psmd1, Psmd12, Psmd9, Ptbp3, Ptdss1, Ptgs1, Ptgs2, Ptk7, Ptpn1, Ptpre, Ptprf, Ptprm,
Purb, Pwwp3b, Pxylp1, Qpct, Qrich1, Rab11a, Rab12, Rab31, Rab5c, Rab7b, Rad23b, Radx, Rai1, Ralb, Rarb, Rarres2, Rasd1, Rassf1, Rbks, Rbm24, Rbm5, Rbms1, Rbp2, Rbp4, Rbpms,
Rcan1, Rce1, Rcn1, Rcor3, Reep1, Reep6, Rell2, Reps1, Retreg2, Rev3l, Rffl, Rfx5, Rgl1, Rgn, Rgs16, Rgs4, Rhbdl3, Rhobtb3, Rin2, Ripk1, Ripor2, Ripply3, Rnase1, Rnase4, Rnf121,
Rnf19a, Rnf217, Rnmt, Ror2, Rpl22l1, Rpn1, Rps23, Rps26, Rps6ka5, Rraga, Rspo3, Rsrp1, Rtn4, Rufy1, Rundc1, Runx1, Ryr1, S100a10, S100a14, S100a16, S100a6, Safb2, Sall1, Samd3, Samd5,
Sat1, Sc5d, Scara3, Scarb2, Scarf2, Schip1, Scin, Scube3, Sdc4, Sdf4, Sec16a, Sec24c, Selenoh, Selenon, Selenos, Sema4a, Sema5b, Septin2, Septin9, Serinc3, Serpina7, Serpinb8, Serpinb9h, Serpinc1, Serpine1,
Serpinf2, Serpini1, Sertad2, Sertad3, Sesn3, Setd1a, Setd2, Sf3b4, Sfmbt1, Sfrp1, Sfrp5, Sfxn4, Sfxn5, Sgcg, Sgk1, Sgms2, Sgsh, Sgsm2, Sh3bp4, Sh3bp5l, Sh3glb1, Sh3kbp1, Sh3pxd2a, Shb, Shc1,
Shc2, Shisa2, Shisa3, Shtn1, Simc1, Slc11a2, Slc13a5, Slc16a6, Slc20a1, Slc20a2, Slc22a23, Slc22a7, Slc25a18, Slc25a20, Slc2a10, Slc30a3, Slc35a2, Slc35b1, Slc35b2, Slc35d1, Slc35e1, Slc35e3, Slc35g1, Slc37a3, Slc38a10,
Slc39a1, Slc39a5, Slc3a1, Slc40a1, Slc43a3, Slc44a1, Slc49a4, Slc51a, Slc5a6, Slc66a2, Slc67a1, Slc6a8, Slc71a2, Slc7a2, Slc7a3, Slc7a7, Slc7a8, Slc8a2, Slc9a6, Slco2a1, Slco2b1, Slit3, Slk, Sln, Smad3,
Smagp, Smarca2, Smc3, Smg7, Smim13, Smim3, Smlr1, Smo, Smoc1, Smtnl2, Smyd1, Snai2, Snd1, Snhg5, Snx29, Soat2, Socs2, Son, Sorbs2, Sowaha, Sox21, Sox7, Sox9, Sparc, Spata2,
Sphk1, Spink1, Spint1, Spock1, Sppl2a, Spring1, Sprtn, Sptbn2, Sptlc1, Sptlc3, Src, Srebf1, Srprb, Srr, Srrm2, Srsf2, St14, St3gal1, St8sia4, Stam, Stap2, Stk36, Stk40, Stmn2, Stom,
Stox1, Stra6, Strc, Stt3a, Sult2a2, Sun2, Susd1, Susd2, Svep1, Svil, Syde2, Syn1, Syndig1, Synj2, Sys1, Syt4, Syt7, Tac1, Tacc1, Tacstd2, Taf15, Taf1c, Tagln2, Taok2, Tax1bp1,
Tbc1d14, Tbc1d19, Tbc1d9, Tbx15, Tbx3, Tcea3, Tcim, Tcirg1, Tdg, Tdrd7, Tent5a, Tesk1, Tfap2a, Tfap2b, Tfap2c, Tfdp1, Tff1, Tfpi, Tgfb2, Tgfbi, Tgfbr2, Tgfbr3, Tgif1, Thap12, Thbs1,
Thbs4, Thnsl2, Thoc5, Tia1, Tiam1, Timm10, Timp2, Tjp1, Tjp3, Tlcd3a, Tlk2, Tln2, Tm4sf1, Tm4sf5, Tm6sf2, Tm9sf1, Tmbim4, Tmbim6, Tmc7, Tmco1, Tmed5, Tmem109, Tmem121b, Tmem123, Tmem131,
Tmem132a, Tmem144, Tmem154, Tmem184b, Tmem185a, Tmem191, Tmem220, Tmem258, Tmem259, Tmem39a, Tmem43, Tmem51, Tmem54, Tmem59, Tmem62, Tmem79, Tmem94, Tmppe, Tmprss13, Tmprss2, Tmsb4x, Tmt1b, Tnc, Tnfrsf19, Tnfrsf1a,
Tnfrsf21, Tnnc1, Tns1, Tns3, Tor1aip1, Tpk1, Tpmt, Tpp1, Traf6, Trak1, Tram1, Tram2, Tril, Trim39, Trim55, Triml2, Trip4, Tro, Trpc4ap, Trpc7, Trpm6, Tsc22d1, Tshz1, Ttc13, Ttc3,
Ttr, Ttyh1, Tuft1, Tulp4, Twist2, Tyro3, Uaca, Ubash3b, Ubb, Ubc, Ube2j1, Ubr1, Ugt3a2, Uhrf1, Unc5d, Unc79, Unc93a, Upk2, Usp19, Usp3, Vasn, Vcam1, Vdac1, Vgll1, Vim,
Vipr2, Vps37b, Vps52, Vps53, Vtcn1, Vtn, Vwa1, Vwf, Wasl, Wdr1, Wdr11, Wdr33, Wdr37, Wdr45, Wdr6, Wdr62, Wdr91, Wipf1, Wls, Wnt4, Wnt5a, Wnt5b, Xbp1, Ypel2, Ypel5,
Ythdc1, Ythdf1, Ywhaz, Zbtb20, Zbtb33, Zbtb46, Zbtb9, Zc3h12b, Zc3h14, Zc3h4, Zcchc12, Zdhhc15, Zdhhc6, Zfand5, Zfc3h1, Zfhx3, Zfhx4, Zfp36, Zfyve27, Zic2, Zmiz1, Zmpste24, Zscan20, Zswim8

Set: Genes Up-Regulated In Friedreich Ataxia iPSCs Expression Vs IPS-J1-12-BJ1-iPS12 Cell Line GSE22651
Study: GSE22651
